Cell-essential genes in SK-N-BE(2)-M17
Homo sapiens, BioGRID ORCS

Genes with a Scaled Bayesian Factor (BF) greater than 0 were identified as fitness genes (hits) for this cell line in this CRISPR screen. The modified BAGEL analysis computed gene-level BFs by the sgRNAs by averaging them instead of summing them. A 5% FDR threshold was used.

Cells: SK-N-BE(2)-M17 (Neuroblastoma Cell Line)
Setup: Timecourse, 14 Days
Phenotype: cell proliferation
Library: Human CRISPR Library v.1.1 (CRISPRn, knockout, Cas9)
Format: Pool, negative selection
Genes scored: 17995
Analysis: BAGEL
Hit criterion: Score.1 (Bayes Factor) > 0.0
Study: Behan FM (2019), PMID 30971826

Hits (1550):
LCE1E, USP17L5, RPSA, TBC1D3F, RSL24D1, EIF3M, IMP3, RPL26, COPG1, LSM3, RPS15, MCM3AP, PSMB6, RPL17, ARL2, KIN, PPIL1, ISCU, SNRPD1, SUPT6H, ELL, IARS1, CDC16, MFAP1, OGT,
H2BC7, RPL30, RACGAP1, RPL23A, RINT1, CTR9, TOP3A, TRAPPC8, PSMC3, H2AC14, ERCC3, MVD, ERH, PSMC2, NUBP1, ATP6V0C, DHX37, RPL6, RPL19, NEDD8, SS18L2, SEC61A1, NOP58, POLR3B, DARS1,
DTL, PMPCB, RPL36, RPS23, RPL3, CKAP5, SF3B2, MED11, FAU, CARS1, HMGCS1, TSG101, EIF3D, SRSF1, SPC24, PSMD2, TRAPPC1, QARS1, RPL7, TRAPPC3, LSM7, VMP1, MAT2A, UBE2I, RPS21,
HNRNPL, IGBP1, RPL27A, WDR33, ESPL1, CTDP1, TRNT1, EIF1, AQR, EIF3B, GRB2, SPC25, PUF60, UBA52, SF1, POLR2G, NCBP1, GTF2E1, CENPM, DDX20, EIF5A, TANGO6, NIP7, TSR2, CIAO3,
NSL1, HEATR1, GINS1, SRSF7, PSMB1, CPSF3, GTF2E2, LSM5, MED20, CDC20, CCNA2, EIF3F, SYMPK, PRELID1, TCP1, POLR2F, NUTF2, PRELID3B, KIF11, ATP6V0D1, PSMD11, PHB2, PSMB4, POLA2, CCND1,
MED6, RPL24, PSMD12, YJU2, LUC7L3, EPRS1, YRDC, YBX1, YARS1, UBL5, TOP2A, THOC2, SRP54, SNRPG, SNRPF, SNRPE, SNRPD3, SNRPA1, SF3B5, SF3B3, SF3B6, SARS1, RRM1, RPS8, RPS7,
RPS4X, RPS3, RPS29, RPS28, RPS20, RPS19, RPS18, RPS15A, RPS14, RPS12, RPS11, RPL5, RPL37A, RPL34, RPL32, RPL31, RPL18A, RPL15, RPL13, RPA3, RGPD6, RCC1, RAN, PSMA6, PSMA3,
PRPF38A, PRPF19, POLR2L, POLR2K, POLR2C, POLR2B, POLR2A, POLD1, PLK1, ORC6, NXT1, NSF, NPIPA5, SNU13, MYCN, MAD2L1, KIF23, FAM86B1, EIF4A3, DHDDS, CSE1L, COPB2, COPB1, CHMP4B, CDK1,
CDC7, CDC27, CCNK, BIRC5, BCL2L2-PABPN1, AURKB, POLR3A, SRBD1, SEC13, HINFP, SRSF2, RBX1, SF3A3, RRN3, EIF1AX, RANGAP1, SIN3A, RUVBL2, HSPA9, GPN2, CDT1, ABCE1, ISL1, SRSF3, PRPF31,
WEE1, RPL23, RPAP1, PSMB3, EEF2, MCM7, ANAPC10, DYNLRB1, PSMC4, RPLP1, POP5, ABCB7, RPL11, SACM1L, ATP2A2, EIF2B2, PGD, TTC27, POLR1F, SLC7A6OS, RBMX, PSMA2, SMU1, PTPN11, RPL7A,
USP39, MCM2, ZNHIT2, DDOST, CCT3, ATP6V1A, IPO11, NAA50, RPS16, CNOT3, SUPT16H, HSPA8, ECD, TAF6, UFD1, RBBP6, HAUS1, MIS12, PRPF8, MED22, VRK1, NARS1, ATR, BRF2, CENPK,
UPF1, CDC45, PSMD13, SMC4, COG8, DAD1, RBBP4, DHX15, MED4, BUB3, SUPT5H, SRP19, RHOQ, PSMA7, USPL1, CDK9, LSM2, CDK11A, EXOC3, NCBP2, PLK4, MCM5, EXOSC4, AARS1, PRPF38B,
SEM1, EFTUD2, FBXO5, PHOX2A, GINS2, LRR1, CFAP298, TARDBP, RPS5, NUP85, NAT10, EIF2B5, ANAPC1, TUBGCP4, RBM17, SSU72, RPL10A, NUP133, ARFRP1, ALYREF, EIF3A, NUS1, XAB2, DTYMK, RBM14,
RPA2, SEH1L, CCNL1, CLP1, NRF1, TNPO3, SPDL1, TRA2B, SNRNP70, ZNF407, MEPCE, RPL8, SPOUT1, CRNKL1, XRCC6, VCP, CDC5L, SYS1, INTS11, CDC23, U2AF2, SUZ12, MED18, TRAPPC2, U2SURP,
PMF1, COPZ1, CPSF2, DDX54, RFC5, GTF2A2, NDE1, NUP205, LTO1, PSMD3, ACTR10, CSTF3, DYNC1I2, MED31, PMF1-BGLAP, H2BC3, GTF2B, SOD2, PAFAH1B1, WDR43, NUP155, CHEK1, HSPE1, RBM25, HCFC1,
SNRNP27, SFPQ, IGF1R, CTCF, PDCD7, LSM4, DHX9, UPF2, POTEM, EIF3I, NCAPG, POLR2E, TRMT112, CCT8, CHAF1B, PHB1, MARS1, EIF2B4, RPLP2, INCENP, TONSL, IRS2, NOP56, SART3, ELAC2,
CENPC, SAE1, NIFK, CHMP6, MED27, ENY2, TTC1, SNRNP25, SMC1A, EAPP, CLSPN, LYRM4, STX18, THOC5, ELP4, AFG3L2, UXT, TAF12, RPL7L1, NUMA1, TICRR, ELOB, PSMA1, GPKOW, CMPK1,
PSMB5, AAMP, SRRT, INTS9, NEDD1, BRF1, VPS28, ZPR1, GINS4, ANKLE2, DHX8, RACK1, DDX18, GPN1, RBBP8, TUBGCP3, RFC4, POLR3E, PHAX, TFIP11, PSMB2, THOC3, EBNA1BP2, EXOSC9, PKMYT1,
MAK16, RSL1D1, MED17, SNAPC3, ALG1L1P, EIF4G1, EIF6, EIF2S3, CDK7, CDK6, PRIM1, U2AF1, POLR2H, RPL12, PNO1, XRCC5, RPL38, EEF1A1, EIF3CL, SYF2, CENPA, PFDN6, FURIN, GRPEL1, NRDE2,
EXOSC6, RPL22, ALDOA, ATP6V1C1, PCID2, SCFD1, GMPPB, UTP15, EIF4G2, ACTR2, LARS1, MCM4, ELP6, NUF2, CDC123, PSMD14, KPNB1, CENPW, H3C13, DHX16, IFITM3, PSMC1, DSN1, DONSON, NUP88,
RABL2A, FECH, WDHD1, MED26, SRSF11, EXOSC3, KAT8, TBP, PPP2R3C, DUT, SF3A2, GTF2H1, RNF113A, RPL14, TARS1, HAUS5, DPH3, RPA1, WDR75, MCM6, RPS27A, UTP4, VARS1, CHMP2A, ERCC2,
TOPBP1, DBR1, FARSA, SDE2, PCF11, KARS1, PRPF4, CWC22, RPL36A, NOM1, BYSL, PIK3CA, TBCB, TSLIG1, NUDC, WSB2, YKT6, TUT1, PPP1R10, RPLP0, BCAS2, RFC3, GTF3C1, RNPC3, MDN1,
RRM2, PSMC6, BNIP1, POLR1C, AKIRIN2, COG3, RPP21, GOLGA6A, COPS6, SHOC2, POLR2I, DKC1, CIAO2B, PDPK1, TOP1, RPF2, POLR3K, HNRNPK, NUP160, GMPS, EXOSC2, MED9, DYNC1H1, DDX47, SLU7,
BRD4, NPLOC4, PPP1R15B, SAP30BP, RPS24, SRPRA, UTP6, RRS1, PPP1CB, WDR70, WDR36, HNRNPH1, CUL3, SSRP1, SNRPD2, TRRAP, RABGGTB, PPIL4, SNRNP40, COPA, DDX41, TXNL4A, PRMT1, RPP38, CRCP,
TAF10, PSMA5, MPHOSPH10, SRRM1, VIRMA, RPL18, MZT1, PLGLB2, CHERP, RPS9, PPP2R1A, POLR2D, WTAP, HAUS6, ELOC, H2AC17, HJURP, RUVBL1, ORC1, ERVW-1, NKAP, FDX2, CDC6, SETD1A, CENPN,
RPL13A, H2BC15, CENPE, EXOSC7, TAF1, RAE1, MED28, POLR2M, INTS7, H3C14, TXN, SNW1, CDC42, TUBGCP2, PWP2, ZBTB17, WARS1, HMGCR, SDHC, SEC61G, VCY, CSNK2B, ATP2C1, TBCD, PREB,
MTOR, THOC1, SF3B4, TPR, HAUS4, NSA2, UTP20, CPSF1, H2BC9, PNN, MAX, UBA2, TERF1, COPE, ATP6V1E1, GARS1, LDB1, KRTAP5-10, PRKRA, ANAPC4, RPL4, PFDN2, PABPN1, EXOSC8, KIF14,
DNAJA3, PSMB7, INTS8, URI1, TRAPPC11, POMP, CCT7, RPL21, CENPL, BUB1B, NUP43, ATP6V1B2, ELP5, SNRPB, TMA7, RGPD2, POLD3, ZBTB35, MTBP, PES1, UTP18, YY1, DMAP1, SNAPC1, HAUS7,
FARSB, CHAF1A, MED21, RPF1, ATP5F1A, RBMXL1, FCF1, TIMELESS, PPP1R2, RPS13, DDX10, MAGOH, E4F1, SGO1, OSBP, CTNNBL1, MYBBP1A, SAP18, FAM32A, CDC73, RASA4, ATP5MG, RPAIN, POLR1B, RNMT,
ANAPC2, POLE, MRPL34, ZNF830, CCT6A, DIMT1, VPS25, EIF2S1, INTS2, PSMD1, ARCN1, PRC1, RNGTT, RPS2, SMARCB1, PLRG1, SNRNP35, NOB1, RCL1, SPCS3, SF3A1, POLD2, PPWD1, PAM16, MTREX,
KANSL2, DHFR2, PSMD7, MASTL, GINS3, PABPC1, WDR3, YAE1, UBAP1, PPAN, BUD31, TMEM183A, NPAT, RRP9, CRCT1, RBBP5, ANAPC5, PAF1, TAF7, TAF1B, RIOK2, TRIM49D1, ICE1, NUP214, RIOK1,
SRP68, POP7, SPRTN, RPS6, MCRS1, BRIX1, DHFR, USP36, SNRNP200, CCT5, NDUFB9, HNRNPC, ELP3, PDRG1, PPIL2, UQCRFS1, WBP11, RARS1, EEF1B2, RPL35A, BCLAF1, GTF2A1, TP53RK, USP37, DHX33,
RPL27, KRTAP5-11, ISY1, FDPS, TRAPPC5, LIN52, HTATSF1, POP1, NOL10, ATRIP, GTF2F1, DLST, H2BC4, HAND2, FIP1L1, UBTF, LCE1F, LAS1L, PSMA4, SMG7, FBL, RPL35, ATXN10, HSP90B1, LETM1,
AHCTF1, YPEL5, ANLN, COG5, WDR46, RPP14, NVL, NUP98, NOL6, GBF1, SMC2, CCDC174, TUBA1C, RFC2, MMS22L, NOC4L, DHX38, USP10, INTS4, CRKL, TUBGCP6, GUK1, LTV1, CACTIN, TLK2,
ETF1, GFPT1, RNF103-CHMP3, KRTAP5-6, DHX36, BCL2, AP2M1, ELP1, THAP1, PRAMEF6, HMGA1, TSR1, NUP153, CENPI, TFRC, KRTAP4-11, HARS1, PDCL, BUD23, POP4, GNL3, COPS5, MVK, DCTN2, CCNH,
WDR12, RBM39, NAA38, PRPF40A, GOSR2, CDC37, OSGEP, ESS2, PSMG4, AP1S2, PAXBP1, SUMO2, DDX11, XRN1, CIT, RAB10, GABPB1, TUBA1B, RBM19, KRTAP9-4, SSB, DUXA, PTPN23, EIF3C, NHP2,
NOC2L, NOL9, SEC16A, COX20, PSMD4, ZNF335, H2AC16, RBM42, GPN3, COG7, TTK, UTP25, ZNF207, DDX56, POLR3C, NDUFB7, POTEG, EIF3J, PPP1R8, UBB, SMG5, SLC35B1, ZBTB11, VPS13D, RMP24,
SON, RTF2, H2BC13, DNTTIP2, NDUFB3, COPS2, GGTLC2, RRP12, IARS2, TGS1, EAF1, EIF3G, MRPS21, DEXI, ABCF1, UBA1, ALG2, PCNA, MRTO4, FBXO42, CDCA8, GTF2IRD2B, MCM3, YTHDC1, ELP2,
ZCCHC9, CLNS1A, NMT1, DDX46, GSPT1, PISD, ACIN1, DDX21, RBM33, SLC25A5, NDC80, GOLT1B, TUBB, SKP1, RRP7A, PRPF6, INTS3, PKM, NUDT4, LDHA, SNRPC, SMARCE1, PRMT5, POLR3F, STAG2,
POLR1A, NFYC, EIF5B, TAF1C, SPCS2, GTF2H2C, BLM, DSCR4, RMP64, WDR5, COG1, EIF5, CEP192, TMEM258, HNRNPU, NUDT21, HAUS3, SSX2, NUP50, COG6, PNPT1, MIS18BP1, TADA2B, BANP, DDX23,
TTI1, FCGR1A, EIF4A1, ZRANB2, RPAP3, NBAS, RAB18, INTS1, WDR82, RHEB, ATP6V1D, GEMIN5, INTS5, INO80, NAA10, STIL, GEMIN8, DNAAF10, NOP14, CDC26, BMS1, SNAPC5, DDX59, EIF2S2, NUCLEOLIN,
ARF6, NCAPD3, 729574, CCT4, CPSF4, DCTN6, SMG1, DLD, PSMG3, SRCAP, RRAGA, SMG6, VPS53, TIPIN, XRN2, NMD3, HSPD1, THG1L, UQCRC1, PNMA6A, NUFIP1, SENP6, CCT2, KRTAP21-1, VPS54,
NOL7, RPL37, MIS18A, DGCR8, PIK3C3, EXOC8, WAPL, PRP4K, PNISR, WDR18, CCDC59, CDC40, TMED10, BUD13, MED29, MCM10, KRR1, GEMIN4, LONP1, TOMM40, POM121C, NLE1, DDX24, CCDC12, SDAD1,
MED10, SOS1, RPE, EWSR1, EXOC2, RRP1, EXOSC5, TTC4, H2AZ1, RTF1, SDHD, ATP6V1F, RPTOR, HDAC2, KRTAP4-2, CHMP3, LAMTOR3, GOT2, TIMM10, AK4, EIF3E, NDUFA11, NIPBL, LCE1A, SLC25A38,
PRR13, ANAPC11, BANF1, PELP1, COX17, SSX4, RBMX2, RPS10, ZNG1A, FDFT1, NFS1, RNPS1, ISCA1, KRTAP10-4, SKIC8, KRTAP5-1, HSPA5, ATP5F1D, DNAJC17, ECT2, EIF4E, ISCA2, NDUFAB1, RAD21, DDB1,
VPS52, RBM8A, BAK1, POLA1, LSM6, ZC3H13, KTI12, VPS35, CTU2, RAC1, FDX1, COG4, STT3A, PIM1, ZNG1C, DNMT1, DHPS, CRIPTO, TIMM22, COQ2, FAM86C1P, PTP4A1, ALG11, GNL3L, ATP5F1B,
IMPDH2, MRGBP, MARS2, RAD17, RIC1, PRAC1, SRSF6, NCAPG2, NGDN, POLE2, CEBPZ, DYRK1A, ARHGAP21, CPD, CWC25, SPDYE1, RAD51, VHL, RAB6A, STRADB, BACC1, MED30, PCM1, UQCRQ, FSAF1,
YIPF5, YWHAZ, VPS18, GTF2F2, DCTN3, FAM91A1, GNB1L, NDUFS2, PSMD6, NOL11, GEMIN7, RPAP2, IDI1, GNL2, NOPCHAP1, KRTAP12-4, UTP11, CEPT1, DCTN5, MRPL46, ISG20L2, THAP5, ZNF705D, UQCR10, DNAJC19,
TUBG1, CCDC6, ALG1, CIAPIN1, KAT2A, CDAN1, ORC5, EIF5AL1, PRPF18, DDX27, GGPS1, TOMM22, SLC4A7, RBM22, RPN2, SPRR1B, RTEL1, DNAJC8, FKBP1A, ZNF492, CPSF6, DMAC1, EIF2B3, NDUFAF4, AVPR1A,
DAP3, MRPS34, PTMA, IGLON5, RAMAC, GLE1, SNAPIN, TELO2, MTO1, CLEC18C, LIN9, GGTLC1, KRT86, YARS2, DNAJC9, AFG2B, OPA1, ZC3H8, SLC25A3, TRNAU1AP, NDUFB4, HAP1, NCAPH2, TMEM167A, METTL16,
SINHCAF, TAF2, PPP4C, ASCC3, MSTO1, COX7B, IK, SCG5, EXOC1, SFSWAP, TEX10, ZMAT5, KRTAP4-8, NUBP2, NACA, SMS, SERBP1, NOMO1, BORA, MED14, NUP93, TSEN2, CTU1, PTMS, MRPL43,
PDSS1, MYRF, CAB39, CHCHD1, ORC3, SUDS3, NDUFA3, NSRP1, PSMD8, NDUFS1, CHCHD4, MED1, FCGR1BP, PPP1R14B, RAF1, SBNO1, SDHB, KDM2A, SYNCRIP, ZNF285, LIMS3, ZC3H18, MRPL10, BET1, VCX2,
ATP5PD, TBCC, NOL12, ARPC3, BUB1, KNL1, PDCD6IP, TUBG2, NUTM2F, UBQLN4, TYRO3, MED12, SCYL1, COX6A1, NOTCH2NLA, TFAM, MT1E, SLC39A7, PTTG1, GCSH, HMGB3, ATRX, AK2, HPCAL1, SPRR2G,
MED8, AHCYL1, TAF1A, NUP107, DRD5, PRPF3, RTTN, CD8B, SSX3, CDCA5, PA2G4, KAT5, SNAPC2, AURKA, ARPP19, BCCIP, PPP1R7, H2BC6, CLTC, WDR7, PIGY, NDUFB8, SRFBP1, ZNF85, FBXW7,
GPR61, CDIN1, KANSL1, CEP350, TFB2M, WDR25, KBTBD2, AKR1B15, SAP130, SNUPN, SSBP3, AATF, OIP5, MRPS24, UNC50, RAB1A, KRAS, KRTAP4-7, ZNHIT6, FBXW11, WDR20, DBF4, PRAMEF5, COX7C, MAGEA2,
NDUFB1, HEATR3, ANXA8L1, GJC1, POTEJ, BOP1, SVBP, MRPL36, TRAPPC13, ESF1, MRPS14, MRPL17, KRTAP5-8, H2AC4, UQCRH, RPUSD4, H2AJ, SMNDC1, GET4, EED, EEF1G, WDR24, MTIF2, IMP4, BRI3,
RPL36AL, MMS19, INTS10, PIP5K1A, CYC1, TUBB8, RALBP1, CNOT7, MOCS3, ARHGAP11A, ATP5PO, NRBP1, FZR1, IPO13, MANEAL, COXFA4, MRPL9, NCAPD2, TRIM28, MAD2L1BP, PSG5, ZNF431, NDC1, CELSR2, UQCRC2,
RRP15, OTOP1, H3-4, COX6B1, VCF2, PCBP1, NBPF4, NDUFS7, H2BC11, NOP10, BTF3, IER3IP1, TRIM61, RANBP2, ZNHIT1, MED7, GABPA, SNIP1, VOPP1, NDUFA9, SSX5, NDUFS8, MRPL41, CENPT, CIAO2A,
H2BC8, NDUFS5, MRPS28, PRPF39, FNTA, FAM133B, FAM168A, POLR3D, ALDH9A1, TYMS, RNASEK, NXF2, CXCL2, ZNF593, HNRNPA3, NELFA, DDX3X, WBP1, SGF29, PDPR, MEAF6, MRPS10, MLST8, RBM28, POLR1D,
PSG2, USP8, EIF4B, URB1, UQCRB, LDHB, RPL10, FDXR, MCTS1, FERMT2, PIK3R4, PIN4, PPP1R35, KAT7, POTEI, ARF4, CEACAM3, ATP6AP1, PLA2G12A, H2AC20, ATF4, AP3S1, USP17L10, AK6, LCE2D,
LCE5A, TIMCC, RPP40, SIGLEC8, COX11, NDUFA6, NOC3L, TAF8, PAK1IP1, SASS6, UBE2V1, AP2S1, DDX51, CKS2, PPP4R2, NFE2L3, KRTAP5-3, LIN54, CTAG1B, ILF3, HTR1E, ATP6V1H, SMARCD1, CLEC18B, POTEE,
AMY2A, AK3, SIGLEC11, TRPM7, BAP1, NDUFA10, SMC5, COX19, XPO1, SNAPC4, ABRAXAS1, ANKRD36, TBC1D20, CHMP7, MAGEA12, MPHOSPH8, GTF2IRD2, PCNT, EXOC5, NPEPPS, SNRPA, EBPL, UBE2C, H2AC6, HYPK
